CRCGN014_HEPG2_24H:D07
Homo sapiens, Harmonizome dataset Carcinogenome Chemical Perturbation Carcinogenicity Signatures

hexachlorocyclopentadiene 40.2 um perturbation at 24 h in HEPG2 (Carcinogenome)

Set type: small molecule perturbation
Association: gene-small molecule perturbation associations by differential expression of gene following small molecule perturbation
Measurement: gene expression by L1000 assay

Increased expression (1000):
MSRA, LCN2, PSMB10, FUT1, GHR, MMP2, CRELD2, FBXL12, PTGS2, PLP2, TGFB3, PHKG2, BZW2, CIAO3, TENT4A, IFNAR1, TERT, PTPN6, BUB1B, IL1B, SHB, SH3BP5, PRKX, SOCS2, CPSF4,
NFKBIE, EML3, DPH2, SNAP25, CAPN1, DNMT3A, TCEA2, PFKL, PPP1R13B, GPC1, PLA2G4A, LPAR2, MOB3B, COL4A1, HOXA10, BTK, SYNGAP1, MPC2, CAB39L, CASK, CACNG3, SMIM40, ITFG1, FCHO1, S100A4,
EAPP, SNX7, IPO13, PIK3R4, EPN2, EDEM1, LIN7B, POLM, SLC27A3, RPL39L, PIK3CA, MYBPH, TMEM259, DNM1, ZNF589, STK10, TRAPPC6A, CTSD, TFAP2A, KCNIP2, KCNK1, CAMSAP2, DECR1, DUSP11, ADAM15,
UBQLN2, CCDC92, FZD1, HTRA1, GFOD1, TBP, GPR18, CHST4, MUS81, MAMLD1, PEX11A, CALM3, ALAS1, CEBPD, KIT, CSNK1E, CCL2, TSC22D3, IQGAP1, NUP62, OXCT1, NOTCH1, PTPRC, DGKA, ARHGEF16,
OR3A3, MED9, MMP15, TESK1, MYBL1, CAMKV, NT5E, GRB7, AGPAT3, RASA3, HAT1, ADH1A, PDE9A, CA7, HPCA, CCNK, PTMS, CDC25A, SHISAL1, KCNB1, WASHC5, ARHGAP8, JCAD, AIPL1, BRWD1,
RAC2, ADTRP, H2BC21, ARHGEF18, KRT83, PTK2B, PWP2, ADGRG1, ADO, SDK2, PTK2, DIPK2B, ICAM5, PRKAG2, SHC2, TPSG1, ARL4C, VENTX, TBXA2R, UBE2L6, C2CD2, PLXNB1, PTGER4, MOK, STARD5,
TIMP2, MAPK11, DFFA, AURKB, XDH, CRIP2, ACE, PDE1B, ACTL8, PTPN14, UGT1A8, KIF26B, FGFR2, FOS, FAM234B, INPP4B, SPTBN2, ZFP36, SSTR2, ACVRL1, INSRR, KCNC4, RARG, APOBR, ARHGAP15,
TOM1L2, ANO2, ARHGEF9, RAP1B, PRKG1, MMP14, NRSN2, ARMCX4, SIX6, VAMP1, PTGIR, PCDHGA9, YBX2, FAM246A, HSF1, SLC35A1, PRKAR1B, ADRA2B, TRIM46, LRRC8B, TRAPPC14, SLC2A11, PKDREJ, PBLD, ENG,
NRGN, TIMM22, DENND2D, PTP4A3, CASP10, RIPK1, ALG12, EPAS1, DPYSL3, LDOC1, HOXD11, GNG3, CLEC10A, GJB5, SYP, ITIH1, RUSC2, SNPH, SLC17A7, NIPAL2, TRAPPC10, XRCC3, PSME3IP1, PIGU, SLC30A4,
PRAMEF10, CORO1A, RASA2, TIPARP, IKBKB, CAMK1, NCS1, PTPN7, GPATCH2L, RNF186, LATS1, OMD, NCAN, ZFYVE9, ELMO3, ALX3, SORBS3, PPP6R2, UBE2W, KCNJ4, EPB41L5, ZNF34, PACC1, DOC2A, RAPGEF1,
TRPM4, CXCR4, FKBP6, GRIN2A, EPB41L4A, DNAJA3, IGFBP3, NXPH3, SBDS, ADCYAP1R1, CLBA1, TRHR, BRINP1, UBE2G2, RAB40C, SNX13, CDKL3, EFNB1, CYP2E1, SLC12A9, PRR14L, MRAS, AIFM2, RNF44, ATOSB,
RPGRIP1, KHDRBS2, RAB21, NAB2, DYRK1B, CETN1, AP3B2, EPS8L1, DCX, SMNDC1, AKAP5, CAPN9, SLC24A4, PPARD, SEMA7A, ARHGAP35, DCAF4, HSF2BP, CCDC71, PTPN1, FRMPD4, DYRK3, STX4, SLC7A4, IFI16,
CYRIA, CDC42EP1, NIT1, SPOCK2, ACR, VAV3, B3GALT4, SIKE1, FNDC8, GHRH, HSD17B6, ZBTB48, ACKR3, ATP6V1C1, BRME1, SLC9A2, EEF1AKMT4-ECE2, SUPV3L1, RIPK4, DGKB, MAPK7, TLN1, RAB43, EPX, AK5,
NOSIP, NHLH1, IVNS1ABP, GTF2IRD2B, ZFP2, CHRNG, TRIM13, GPR132, EMC10, PGM5, PSKH1, AHCYL2, C2CD2L, EDN1, RFX1, LOC128966586, RASGRP2, PAPOLG, CDC42EP3, LY6H, E4F1, CHKB, UNC5B, HSPG2, KRT32,
ARHGAP25, NTNG2, STYK1, ENTREP2, VWA7, AOC1, ADCYAP1, SLC22A14, SCRN3, LSAMP, ATF7, FHIT, THSD4, ZFR2, SLC35A3, NXF3, CASD1, GRIN2B, TMPRSS5, SYNPO2, GUCY1A2, SLC15A3, IKZF4, AQP8, HTR1E,
GSDMB, GJA9, RGCC, SBNO2, KIF5A, INF2, DKK3, TDRD12, CLEC5A, ARSA, RBM8A, GRM6, RIC3, EYA3, AP1G2, SOX2, LAIR1, TMEM143, SCN3B, KIF22, ITSN1, MPPED1, RUSF1, IKZF1, RALYL,
APOL5, AK8, SAMD14, CPNE3, SNCB, ZNF623, FOXD1, ZNF219, PRRG3, PTPRN, RAB6B, SARM1, BEAN1, THRB, EHD2, ZNF221, RFPL3, SSTR3, RTL8A, ETV7, TMEM158, FGF7, APOL3, MCTP2, GRM5,
MEF2C, LOC102725023, RASSF8, ETS1, N4BP3, FAM3C, AMOT, ZKSCAN3, GUCY2F, HEMK2, GUCA2A, IL25, TAB1, UBASH3A, APBA2, TPK1, PPM1E, TMC6, U2AF2, AP3M2, ARHGAP4, HABP2, PAX1, DRP2, ANGPTL3,
NNAT, CDC45, WNT6, VAC14, PLEKHG6, OR1D2, PARP6, PSPN, CACNA1C, LOC124906280, LOXL2, ADAMTS12, CAMK2A, CCDC186, CD2BP2, LPAR3, TFAP4, WDR91, NR1H2, ATXN10, TAS2R4, NPTX2, MEST, HYI, INA,
TAF1C, KLRB1, PCSK2, SNAI2, LUZP4, AMELY, RAPGEF3, TES, DNAH2, KREMEN2, IKZF2, PML, BSN, TAF6L, PCNT, ARMCX5-GPRASP2, TRIB2, HAO1, CEBPZ, GCNT4, ST3GAL5, SRI, COLEC10, MAPK8IP2, TPSAB1,
PIK3IP1, FCN2, CDK10, LRRK1, MAP3K7, MTFR1, PPP5C, ZBTB7B, ARL4D, SPIN2A, GADD45A, C3AR1, HERC6, PTPRF, MARK2, HOXB1, CD200R1, ATP11B, ARHGEF11, EPN3, PDE5A, TP53I11, PHF24, GJA5, MTSS1,
MYO16, A4GNT, PTPRU, SLITRK2, NUDT11, LMBR1L, HTR1A, YPEL5, IFFO1, WNT7A, DDX25, SHC3, PRKCE, KCNA10, MC5R, HSF4, LIMD2, SH3GLB2, FAM90A1, FOXH1, ARID5B, CABP1, ACVR2A, AFDN, GPR21,
NVL, DENND1B, SLC25A28, CASKIN2, ERC2, VAV2, CHN1, HOXA11, AQP7, LRIG2, TIMM50, SLC6A9, JAG2, FGF23, DUSP4, ADGRL4, ZNF354A, SYCP1, SPINT1, NALF2, TGFBR2, DDX19B, FOXG1, KCNJ5, ZSCAN9,
CRYZL1, HEBP1, NCKAP1L, TAS2R3, LINC02854, CIITA, PLEKHA2, HPCAL4, DEPDC5, ZNF768, SH3BGRL, STIMATE, GDF3, PLA2G2F, KDM8, KAT6A, ABCC9, EPHA4, SLC9A3, PLEKHG5, LINC02210-CRHR1, SEL1L, VAX2, GRHL2, NPPA,
B4GALNT1, GABRR1, ANKRD46, PRX, WRNIP1, NEU2, KCNA1, ZG16, VEGFA, ATRNL1, MOCS1, P2RX6, CTXND1, NACAD, ANKRD55, TNFSF18, POM121L2, OPRK1, PPP2R5E, LOC102723996, KLHL1, SCN8A, UTRN, CLIC5, OR10J1,
SACK1E, SLC37A1, IER5, SLC6A3, SPEG, FPR3, DNASE1L2, FZD8, RNASEL, NOTCH4, RHBDL1, CACNB3, FOXJ2, ZNF362, NMU, RPE, GPR27, CALHM2, EIF4ENIF1, CDADC1, CAMTA2, ZFYVE26, TRPM6, BMPR2, TP73,
RNF19A, DNAJB5, CALCR, PAX7, DBN1, ENTPD5, FRAS1, RORC, RBFOX2, INO80B, GABRA2, MAN2C1, HSPB3, FGF18, LMAN1L, ZNF74, ATG12, BNC1, GPR176, LOC124900193, AJAP1, ZFP36L2, TREML2, GUCA2B, CIC,
KIAA1614, SERPINB2, CNOT3, CYB561, TSKS, OR12D3, ADH1C, FOXO3, MYBPC3, COG7, NFATC4, CBX8, LYN, PDE8B, MUC1, MMP17, PPEF1, BICDL1, GABRA4, MOSPD3, NOX5, DOK7, OR10H3, TCP11, NRXN3,
PXDN, JMJD4, PPIE, APCS, RAB3A, SYN2, DNAAF3, MMP13, WNT5B, HOXA2, BEST2, INSIG1, SBF1, BAK1, RASAL1, ZNG1A, KDM7A, MOGAT3, ABCD1, CBFA2T3, PNMA3, ZNF250, GHSR, VASH1, TASL,
CSF1, OCM2, PAPSS2, KHDC1L, ADM2, SPAM1, COG2, ADAMTS2, KMO, ARHGEF4, CFAP410, BICRA, DGCR2, STARD8, GNB3, P4HTM, AKT2, GEMIN8, ROBO3, PRND, SLC26A4, CD6, ADCY2, KRT12, NHERF4,
PDE6A, FGF1, S1PR2, PRDM12, CCL1, CRMP1, PTPN21, PICK1, KCNA5, GDAP2, NOPCHAP1, PRSS16, GFM1, COPS7B, ARHGDIA, SAMD4B, CACNA1E, PANK4, MYOD1, ZNF395, LTB, P2RY4, JRK, GAS6, MYCL,
KIAA0408, CHRNA6, IL24, HTR2A, S1PR5, ATP6V1B1, PRRG2, BAMBI, ARPIN-AP3S2, DRD5, HECA, KCNJ9, PARP11, CSPG5, KCNAB1, ARHGAP45, HAP1, RDH16, EXD3, OR2H1, CARD14, SP4, PECAM1, LRRC32, CABYR,
RBPJL, PCDHA2, RABEP2, CNTN2, KLK15, TAS2R16, MEP1B, MGAM2, CPNE6, DCC, KIAA1549L, FRS2, NPY4R2, GFOD2, HIRIP3, CELSR2, KCNE2, KCNG1, FSCN2, PLK3, MRPL18, SZT2, GPR50, ARNT2, TLR3,
EML2, LOXL1, OR1F1, AVPR2, CHP2, HOXB2, LYRM9, CCDC169-SOHLH2, ATOH1, ZBTB40, HROB, SLC8A1, ARMC7, FMNL1, SEPTIN5, BORCS8, GGA3, L1TD1, PDE7B, RBP3, PDE4A, PCDHGC3, EMX1, NEU3, ENTHD1,
GIT1, NIPSNAP3B, CTRC, UNC13A, TCL1B, ACVR2B, FBXW10B, SLC2A4, CD5, CPLX3, B3GNT4, FGF22, SYT13, SLC30A3, MYOZ3, SAP25, GLYR1, RSPH6A, CHRNA10, WDR55, GNAT1, ADAM2, SCN2B, PLEKHH3, CNOT4,
KCNJ1, SEMA6B, SHCBP1L, OCRL, OVOL3, CLSTN3, LEFTY1, POU6F2, TMEM223, CRYBA4, ELAVL2, MRC2, TRIM45, ESS2, AMN, PTGDR2, NIPAL3, SPIDR, SLC6A12, PDYN, GNAT2, IFT38, CEMP1, CCNT1, NFATC2IP,
CBFA2T2, SFRP5, TEX15, CABP5, MRM1, BIN2, DEFA4, KIAA0319, SAYSD1, RIN1, RYR2, ANXA4, CLCA1, COL9A2, CCND2, RAB35, EDC3, MCM3AP, SORCS3, NLGN3, CYP11B2, BTBD8, LYL1, PACS1, TAAR2,
NR2E3, POLR2K, OR11A1, WNT3, H2AJ, MS4A12, WDR7, PPP1R12B, CDH22, IFT54, TBC1D17, SH3GL3, C8A, HUNK, GJD3, RHBDD3, ADH1B, SYN1, WNT11, TOR1A, CELF3, GPRIN1, AANAT, ARHGDIG, CNTFR,
PRLH, TBX1, NCR1, NECAB2, SPRED2, EFCAB14, YWHAZ, UBE2O, EXT1, C5AR2, TAGLN3, TEDC2, EHMT1, FN3K, INKA2, ZNF696, PRMT2, TRAP1, GRM2, PDHA2, BGN, ZNF839, URB1, NDUFAF5, TCIRG1,
TMEM265, MVD, PKD2L2, TXNRD2, FILIP1L, WNT7B, ADAM23, HPGDS, CCR8, OR10H1, PRKCG, POLL, NPDC1, FBXL18, TACR2, MC3R, CDIP1, ABCG4, MC2R, ZNF33B, APP, TKTL1, PIK3C2B, CD200, KCNJ8

Decreased expression (1000):
EIF4EBP1, USP6NL, TCERG1, LRPAP1, HSPB1, SLC7A5, PPP2R3C, ETFB, HERPUD1, ABCF3, DSG2, ZDHHC6, ENOPH1, SCAND1, PTPRK, POLR2I, CDK4, GDF15, PCCB, FASTKD5, MRPS2, GAA, SDHB, ATP6V0B, STAMBP,
EZH2, RRAGA, FIS1, PRCP, CLTC, TNFRSF21, ANKRD10, CRYZ, SKIC2, PKIG, RNASE7, CASC3, AKR7A2, FAIM, BLMH, LBR, HSD17B10, BCL7B, ZNF586, B4GAT1, NCOA6, GALE, TARBP1, NCK2, NISCH,
NNT, RPS6KA1, PGM1, PUF60, EPRS1, TXLNA, BLVRA, PSMD10, CCP110, MRPS16, CD320, AFG3L2, KDM3A, TBCB, SH3D19, RALB, GABPB1, CAPNS1, KLHL21, INTS3, CCNA2, NFKBIA, LYPLA1, ZW10, LSM6,
CCDC86, PLEKHJ1, TATDN2, IARS2, RNMT, RHOT1, NFS1, ELAVL1, PLOD3, G3BP1, AAR2, GLOD4, BUD23, CLPX, ECD, ENDOG, NCK1, MRPL23, DAZAP1, CHEK1, ASNS, SEC16A, PARP1, JPT1, YME1L1,
CHPT1, POLR1A, IMPA2, DRAP1, TMEM147, MRFAP1L1, UBE3C, SACS, ALDH1A1, ABCB6, COX6B1, DYNLRB1, C5, CD58, NPC1, MUC7, UBE2C, BMP4, BDH1, COCH, HEATR3, PAFAH1B3, DCPS, CAPN7, RETREG3,
TRPC4AP, CEBPA, ATMIN, OLA1, HDAC2, CEBPG, SLC35B1, PGRMC1, PDCD5, SNX6, MCM10, SYNGR2, RPP38, SNRPF, PSMD8, PRPF39, PROS1, IBTK, ID2, TRAPPC3, PCBD1, RBM14-RBM4, LAGE3, ATOX1, ANXA7,
ANKRD17, SNX11, RPAP3, RPIA, ARCN1, MYDGF, KIF2C, DKK1, AACS, GRSF1, ATP1B1, PYCR1, UBA6, EDF1, ARFIP2, RSAD1, ASDURF, TM9SF2, PLIN3, NME1, POLR3D, AMDHD2, AGMAT, AKT1, PSME1,
STK25, DCTD, TIPIN, AGTPBP1, ODAM, PROSER1, MYC, BNIP3, COX8A, NDUFA1, POMP, COPB1, ASB9, PRPF18, PMM2, DTYMK, PMF1-BGLAP, GTF2A2, S100A3, JADE1, TIMM13, USP22, RPS6, DMAC2, TIMM23,
POLR2F, VAPA, SUMO4, ORMDL2, R3HCC1, VAT1, UBA1, MYCBP, DDX46, CNDP2, ATP6AP1, SACM1L, KDELR2, ZNF146, ATP6V1B2, NECTIN4, TERF2IP, ASCC3, RFC2, CARMIL1, POLA1, SNRNP25, PHGDH, TOMM70, RPS6KC1,
PHKA1, MACF1, NDUFA3, ZNF106, SEC61A1, LRRC20, JMJD6, ATP5ME, MNAT1, SNF8, HLTF, ANP32E, MTPAP, CDC123, PSENEN, PAICS, MICU2, TRIP12, UGT2B28, IPO5, PRPS2, HDAC1, WDR83OS, TMCO1, UROS,
YTHDF2, CMC2, APOE, PRDX1, TTC28, PPIC, GNPDA1, DSN1, RPS26, TOMM34, MRPS7, CTR9, MAP3K4, GTF2E2, PPA2, DHRS11, LSM4, KIN, MYLK, HMGA2, ACTN4, TBC1D16, TMEM135, PTPN12, RABAC1,
UGDH, NDUFC1, DPM2, STUB1, PAXIP1, ABCE1, CCT7, SLC39A4, KRT10, ERO1A, FAM174C, LPO, ALDH18A1, COMMD1, DDB1, GET1, RGS2, PXMP2, RSU1, MRPS31, QDPR, CTSH, HSD17B11, XPOT, STATH,
AXIN1, LOC112694756, COX17, ATG9A, SHOC2, GOLGA7, B3GNT2, XPNPEP1, EIF3B, MSL2, PYGL, GFUS, ANAPC15, BMAL2, HSPD1, NFIL3, CDC25B, MRPL48, DNM1L, RPL6, SUPT16H, CTTN, HPRT1, RPL36AL, CDC20,
NRDC, SUZ12, TPX2, COASY, UBE2NL, ANKRD27, KPTN, MFN1, GMPPA, ZCCHC24, COQ2, MGST2, IDE, MGST3, PARP2, RALY, PPCDC, SEC24A, CCT3, SLC25A46, PLOD1, FKBP3, PFAS, CHST11, TMEM134,
UAP1, PCM1, RPS16, TUFM, IST1, BST2, ASF1B, RALGAPB, OXSR1, PSMC4, DCXR, ZNF274, SHCBP1, UBA2, SNAPC1, AGPAT5, SLC39A6, TUBB4B, CRTAP, ERP29, NXT2, TRIM28, MRPL19, FBXO11, PDSS1,
PEPD, CCT4, VPS4A, BLCAP, ACTA2, PEBP1, ATP5PD, CHUK, LGALS7B, SCRIB, DNAJC10, KDM1A, RAB5IF, PTER, CYB5A, LYRM1, SYNM, INTS13, PON3, MAD2L1, LASP1, FOSL1, SRMS, RPL39, RPLP1,
IFT25, LBHD1, MICALL1, PUM2, HTN1, TPCN1, COX6A1, CGRRF1, PPP4R1, SKIC8, USP8, MAP2K3, PIP4K2A, TXNDC5, MALT1, NAP1L4, GUF1, IGF2BP2, RPL18A, ABITRAM, KIAA0232, TMEM258, DDHD2, MEMO1, CSTA,
CDH2, EMC6, PDIA5, TMEM11, ALG8, TESC, NELFA, CRISPLD2, RNF4, HAX1, ANAPC5, TLE1, MNS1, ATP6V0E2, PTPN2, SSR2, ECI2, TOP2A, ARL6IP1, SUV39H1, TBC1D3G, SEPHS1, CDK2AP2, GOLGA6L9, CETN3,
PDZD8, USF2, MEAF6, SUMF2, KANSL1, RBBP4, SEH1L, NIP7, CARS2, SAR1B, MSX1, TTI1, NSD2, COMMD3, SLC19A2, CCT6A, ARGLU1, ADI1, OSBPL9, UQCRQ, PIGG, PPP1CA, MED28, PAQR6, EED,
IQGAP2, RPS27A, PRPF8, ZMYM2, FAM114A1, UPF3A, NDC1, MRPL12, HTN3, REXO2, NME4, SOAT1, SBNO1, CDA, GMPS, SRPRB, UQCR10, UBE2E1, SRSF3, BMS1, CORO1C, CCDC59, TUBG1, PHYH, MPZL1,
YARS1, ANXA5, NOLC1, COL9A3, NEDD8, GLRX, UPF2, VMP1, GPN3, IFT46, CKAP5, THAP12, CDK5RAP1, INPP1, OAZ1, RAB9A, PXMP4, PPP1R14B, ABI1, AZIN2, WFDC2, CHSY1, NOAZFP, FZD7, NDUFS8,
ATP6V0C, SMARCA5, BLVRB, PNPO, RPL23A, CTSW, SARS2, C1S, S100A2, ENTPD6, PSMB3, SOBP, NAE1, GMDS, DNMT3B, DUSP10, ABL1, PYGB, RPS27, CDC6, CPOX, DNAJC9, RBKS, RPN2, DYNC1H1,
PHLPP1, DUSP6, IFT52, CH25H, ARPC5L, ALDH3B1, STT3A, ASXL1, ACTMAP, DSTN, DBR1, NDUFAF3, TIMM9, RNASEH2A, SEC31A, STIL, IRAK1, SRP72, COG4, NIPSNAP1, GCA, HARS1, NAV2, AGA, RBL1,
CEP63, CTSA, HSF2, CRY1, CSE1L, EYA4, NPR2, GLO1, MARCHF7, ARL6IP4, PPP1CC, TRAM2, EXOSC8, TLCD3A, RPS23, MTCL1, ZNF593, APOO, SPAG4, DDTL, TBC1D8, RPL21, RPS15A, UQCRH, U2SURP,
SF3B5, PRB3, LRBA, BIRC5, RPA3, GALNT10, SOCS6, GSTA4, FAM193A, DIABLO, ZNF302, BLM, KIF4A, BNIP1, CXCL8, TWF2, DDX10, ENOSF1, TDRD7, IDH3A, AGAP4, ATP1A4, PGAM4, ADAR, CCL18,
GGNBP2, GNA11, KCTD5, MFAP1, RPLP0, ANKS1A, SMPD4, SAP30, CNOT9, GPX4, RPS2, TRAPPC12, FIBP, LHFPL2, SLC35F2, GTF3C4, CXCL5, PSPH, ALG6, POLR3K, ZNF443, OCEL1, RBM15, CNIH1, TSLIG3A,
PFKP, GCSH, RPS29, CHL1, SEC23IP, SEC61B, SMIM10L1, TMEM248, TXNRD1, SLC27A5, PIEZO2, RPL32, GDI2, IER3, LAMP2, HMMR, LSM2, EIF4B, GADD45GIP1, OTUD3, EGR1, POLE2, TARS1, RPP30, MKRN2,
AQP3, IARS1, ALX1, DHRS2, KIF20B, COQ3, CTDSP2, NAPG, TPM1, TBC1D4, BLOC1S1, TTK, EIF4H, SLC1A4, C1GALT1, ASCC2, MAEA, SLC26A2, POLR2G, RAB4A, TMEM14B, BZW1, CDKN3, ACP6, SRSF9,
FER, REPS1, CYP27A1, SEC24C, APOH, MORF4L2, LETM1, DBF4, HYOU1, CDIPT, UBE2D1, SLC7A11, OXSM, PLEKHB1, PPM1H, MFSD1, FPGS, BPNT1, PPM1G, FAR2, ZMYND11, ARMCX6, COIL, HSDL2, PRNP,
AHCYL1, STMN1, TMEM50A, TMED1, TRMT112, MAGED1, POLDIP2, PTP4A2, DAPL1, UBE2N, P4HB, YY1AP1, PIR, NEK4, RCN1, PSAT1, TNFAIP3, VWA8, PTGES3, SUCO, NDUFB7, USP48, LMAN2L, TMED3, ASAH1,
CYTH1, MAPK6, TDG, CDK1, SPAG16, GPATCH1, PIGT, ABCA5, DYNLT3, RNF11, SDHAF1, UQCR11, SEC13, EIF6, ZNF134, DYNLL1, DZIP1, HAPSTR1, CLPB, JARID2, MTHFD2, SS18L2, CENPX, THADA, TCF12,
TOM1L1, ZNF761, NINL, ZNF211, KIF3B, CHMP4B, PA2G4, SMARCA4, SERP1, UFM1, AKR1B10, RPS17, DDB2, RPS15, EVA1B, TSTD1, FBL, MRPL42, GOT2, AP2S1, RPL36, EIF4E, TSPYL1, ECHS1, H1-0,
SFPQ, LAMTOR2, PSIP1, CXCL1, RBM39, RNPS1, ROBO1, EIPR1, FAF1, SAMM50, GAK, COX7B, TOMM6, TYRP1, CPPED1, UBL5, GALNT1, MBIP, PRKDC, ZCCHC8, PPP2R2A, RFC3, RWDD3, MKI67, SPRR2B,
NDUFB3, ZNF518A, RPL37, ARL5A, UTP6, CMPK1, USP24, PRB4, DARS1, TRIB1, NUP43, SPRR1B, PRH1, CHMP2A, SLC25A37, SLC30A9, RPS12, RAI1, RPL41, TOP1, LIN7A, HERC5, RAB1B, TMEM38B, RPRD2,
RPS25, POTEF, ADGRE1, P4HA2, POLR2D, LOC124906748, B2M, PIP5K1B, ACOT7, CPNE1, GCFC2, ARHGAP12, PCOLCE, MRPL57, HNRNPR, ITGAE, HMGCS1, CTSB, CAB39, RPL7, MAP2K5, RPS13, RPL13A, ZWILCH, INTS12,
ICAM3, POLR2H, IFT81, GOLPH3, CCNA1, ZBTB20, RAP2A, CENPN, RXYLT1, ACOT9, P3H4, RPL18, AKAP11, RPP40, PLK4, SMCO4, NIT2, MRPL35, ANAPC1, CNPY2, MKNK2, TBX2, HAUS5, NEDD9, MX2,
PMPCA, ITCH, SLC2A6, HIKESHI, PHB1, LGMN, ATP9A, NUP133, DHCR7, CYP24A1, RPS5, CHMP6, PRMT3, TUBB2A, GSDME, CHEK2, RPS3A, CHD9, UTP18, TTC1, ACSL5, KYNU, PPP6C, ABHD17B, CD59,
PSMA3, CENPM, COX15, LGALS1, CEP192, TMPRSS11E, LYZ, FTL, ZDHHC18, CCDC90B, UTP20, NPIPB5, LDHD, PIERCE1, SRC, NDUFC2, EPB41L2, YTHDF1, EXOSC4, FDFT1, BLTP3B, MSRB2, ZBTB11, CLNS1A, EMD,
ZNF556, YIF1A, GSK3B, YTHDC1, RNF114, DDX5, FRG1, POLR3B, SSNA1, SLIRP, VKORC1, SEMA4D, CTNNAL1, ATF4, KRT81, SNRPG, RPS18, CHI3L2, PCID2, CEP76, SERPINB6, UIMC1, RPL36A, PFDN2, RELB,
SMN2, RPS7, COA3, PARG, DDX42, RPS27L, HACD2, HSPA5, MACROD1, VCPKMT, HSBP1, IFI30, UNC119B, PLAGL2, PARL, EXOSC10, R3HDM2, SMAD2, MED4, SIAH2, KMT5B, ADGRE5, PSMB4, EPHA2, HNRNPH2
